ENC1
Homo sapiens, Enrichr library LINCS L1000 CRISPR KO Consensus Sigs

Set type: genes differentially expressed after knockdown, knockout, mutation or overexpression of the named gene
Resource: https://maayanlab.cloud/sigcom-lincs/#/Download

Up-regulated or higher (241):
ABCA1, ACAA2, ACADL, ACKR3, ACTC1, ACTG2, ADM, ANOS1, AP1M2, ARNT2, ARPP19, ASAP1, ASXL2, ATP6V1A, ATP6V1D, AUTS2, AZGP1, BCAR3, BCL11A, BEX1, BEX3, BEX4, BFAR, BID, BTBD3,
C7, CA2, CADM1, CALML3, CALML5, CAMK2N1, CASP2, CCNB1, CCT5, CD164, CD1B, CD36, CD40, CD83, CD93, CDS1, CELSR1, CHIT1, CHRNA3, CLDN8, COG7, COL1A2, COL3A1, COL4A3, CRIP1,
CXCL9, CYB5A, CYP2J2, CYP4B1, DCPH1, DDX17, DDX3Y, DMXL2, DNAJA3, DPYSL3, DSC1, DTX4, EDN3, EDNRB, EEF1A2, EGLN3, EGR2, EIF1AY, EIF5, EMP2, ENPP1, EPB41L3, ERBB3, ESRP1, ESRP2,
ESYT1, ETFB, ETS1, EXPH5, EZR, FABP4, FAM174B, FBP1, FBXO21, FCN3, FLRT3, FLT1, FN1, FXYD6, GAL, GALNT6, GBP1, GCH1, GJA1, GNS, GPC3, GSE1, GSTT1, HACD3, HAL,
HEY1, HLA-DMB, HOXB2, HOXB5, HOXB6, HOXB7, HSPA4, HSPA5, HSPB8, IDH1, IDO1, IFI44L, IFRD2, IGSF3, ILK, INHBB, IRF8, JPT2, KDM5D, KIF1A, KLF6, KLF7, KRT1, L1CAM, LMAN1,
LMO3, LPCAT1, LRP2, LTB, LUM, MAPK1, MARCKSL1, MATN2, MBOAT7, MCCC2, MCF2L, METTL9, MLPH, MME, MREG, MRPL15, MS4A12, NAV2, NDUFAB1, NEBL, NELL2, NETO2, NFATC3, NME4, NPIPB3,
NR4A2, NVL, OAS1, OLFM1, OPHN1, PAN2, PBX3, PCLO, PDZK1, PFDN4, PLA1A, PLCB4, PLK1, PON3, POSTN, PPFIBP1, PPFIBP2, PRR11, PRSS8, PSG5, PXDN, RAB17, RALB, REEP1, RET,
RETREG1, RFTN1, RGCC, RHOBTB3, RNF128, RPL10, RPS4Y1, RRM1, RSL1D1, RUFY3, SCARB2, SCD, SCD5, SEC14L1, SEMA6A, SEZ6L2, SFTPA2, SFTPC, SGK1, SHTN1, SIRPA, SLC17A6, SLC1A1, SLC39A6, SLC39A8,
SLC4A4, SNX5, SOWAHC, SOX11, SPINK5, SPRED2, SRSF1, ST3GAL6, ST6GALNAC2, STMN2, STX3, SYBU, TBC1D30, TBC1D8, TBC1D9, TCIM, TENT5A, TFDP1, TFRC, TIMM17B, TMEM204, TMSB15A, TP53, TPBG, TREM1,
TRIM14, TXN, TYR, TYRP1, UCP2, UGT2B28, USP9Y, WDR7, WFDC1, ZBTB20, ZC2HC1A, ZMYND8, ZNF160, ZNF224, ZNF652, ZNF721

Down-regulated or lower (245):
ABHD14A, ADAMTS1, ADD3, ADIRF, AKR1B1, AKR1B10, AKR1C3, ALDH1A3, ALDH2, ALDH3A1, ANPEP, AOC1, APOBEC3G, AREG, ARHGAP22, ATP11B, BAMBI, BGN, BIK, BIN1, BMI1, BPGM, C1GALT1, C1R, C2,
C2CD2, CAPN1, CAV1, CCDC92, CD38, CD9, CDC20, CEBPA, CHIC2, CHRDL1, CLEC11A, CLEC3B, CLGN, CLU, COL6A2, COMP, COQ8A, CORO2B, CRIPT, CRISPLD2, CRY1, CRYL1, CST7, CX3CR1, CXCL1,
CXCL3, CXCL5, CXCL6, CYBA, CYP1B1, DEFA5, DEFA6, DEFB1, DEPTOR, DIPK1A, DNAJC6, DPEP1, DRC9, DUSP3, E2F2, EFEMP1, EFNB2, ELF3, ELK3, EMP3, EPHX1, EREG, EXOSC4, FABP1, FAM117A,
FAM171A1, FCGR2A, FCGR2C, FCGRT, FEZ1, FKBP11, FNTA, G0S2, GABRP, GADD45A, GALNT1, GALNT10, GAS6, GATA6, GEM, GLS, GNLY, HCLS1, HEPH, HGF, HIP1R, HTR2B, HTRA1, ICAM2, IFITM1,
IFITM2, IFNG, IGFBP1, IGFBP2, IGFBP6, IGLL1, IKZF1, IL1A, IL7R, ING3, IPO13, IRF4, ISLR, ITGB4, ITM2A, JAG1, JCHAIN, KDM6A, KLF2, KLHL21, KLHL24, KLK10, KLK11, KLK6, KLRB1,
KLRD1, KLRK1, KRT14, KRT15, KRT19, LACTB2, LCN2, LEPR, LGR5, LMO4, LOXL1, LTBP3, LTF, MAMLD1, MAN1C1, MBP, MCOLN1, MDK, MICB, MMP7, MNAT1, MXRA7, MYB, MZB1, NAP1L3,
NAT1, NAV3, NBL1, NDUFV1, NID2, NINJ2, NKG7, NPC2, NPDC1, NPRL2, NT5E, OAT, ODC1, OLFM4, OSR2, P4HTM, PDGFRA, PDLIM4, PENK, PI3, PIR, PLAAT3, PLAAT4, PLAU, PLBD1,
PLTP, PMP22, POU2AF1, PRF1, PRKCA, PROCR, PRR5, PRSS3, PTX3, RAMP1, RARRES1, RCAN1, REG1A, REG1B, REG3A, REX1BD, RNF167, RNPS1, S100A12, S100A4, S100A8, S100A9, S100P, SCAND1, SCRG1,
SERPINE2, SFRP4, SI, SIGIRR, SLC39A4, SLPI, SMAD7, SMC1A, SMTN, SMURF2, SMYD3, SPON2, SRGN, SSBP2, ST6GAL1, STAB1, STAT3, STAT4, STEAP1, STK26, SYNE1, TAC1, TAX1BP3, TBC1D31, TECR,
TM4SF1, TM4SF20, TMT1A, TPSAB1, TPSB2, TPST1, TRIB2, TRPM4, TSPO, TXNIP, UAP1, UPP1, USP48, VAMP2, VCAM1, VTCN1, XCL1, ZNF329, ZNF410, ZNF423
